Organism: Homo sapiens
Source: Enrichr library LINCS L1000 CRISPR KO Consensus Sigs
Set type: genes differentially expressed after knockdown, knockout, mutation or overexpression of the named gene
Resource: https://maayanlab.cloud/sigcom-lincs/#/Download

Up-regulated or higher (242):
ACTA2, ADIRF, AEBP1, AKAP12, AKAP8, ALCAM, ALDH1A1, ANXA1, APOD, AQP9, ARHGAP29, ARMCX1, ARPC3, ASPN, ASS1, ATG3, ATP1A2, ATP5F1E, ATP6V1D, ATP8B1, CA2, CA4, CALCRL, CASP2, CAST,
CAV2, CCNA1, CD200, CD40, CD93, CDH3, CDKN1A, CEBPA, CFD, CHGB, CLCA4, CLDN7, CLIC4, CLU, CNOT4, CNTN1, COCH, COG7, COL10A1, COL21A1, COX7A1, CRABP1, CRABP2, CREM, CRIP1,
CSGALNACT1, CST1, CSTA, CTSG, CTTN, CXCL12, CXCL5, CYB5R4, CYBA, DAXX, DCLK1, DCN, DHRS9, DNAJB4, DNAJC6, ECM2, EFHD1, EIF2S3, EIF3H, EIF5A, ELANE, ELF1, ERP44, EVI2A, FABP4,
FABP5, FGF13, FGFR2, FRZB, FXR1, GABRP, GALC, GAPDH, GPM6B, GPR137B, GPSM3, GPX1, GREB1, GREM1, GSTK1, GTF2H3, GTF2H5, GYPC, HBB, HEBP2, HSPA2, HSPA4, HSPH1, HTRA1, ID2,
ID3, IFI27, IFI6, IFIT1, IFIT2, IFIT3, IFITM1, IFNGR1, IKBKE, ISG15, ISG20, ITGAM, KCNJ16, KCNJ2, KLK10, KRT13, KRT19, KRT5, LDB3, LMO2, LPAR6, LRRC37A3, LRRN3, LSM5, LTF,
LXN, LY6D, LY86, LY96, MAGEA3, MAGEA6, MAIP1, MAL, MARCKS, MFSD1, MKNK2, MMP11, MOB4, MPO, MRPL18, MSMB, MT1E, MT1F, MT1G, MT1H, MT1HL1, MT1X, MT2A, MX1, NDN,
NLRP2, NMI, NPIPB3, NRN1, OAS2, OASL, OCA2, OXA1L, PDE4B, PEG3, PELI1, PI3, PIGP, PIP, PLAU, PROM1, PRTN3, PYCARD, RARRES1, RCBTB2, REEP5, RGCC, RGS16, RGS4, RHCG,
RIMS2, RNASE2, RNASET2, ROBO1, RPS27L, RRAGD, RRS1, RSL1D1, RTCA, S100A10, S100A11, S100A12, S100A7, S100A8, S100A9, S100P, SAP30, SAT1, SCG3, SCGB1D2, SCGB2A2, SERPINA3, SERPINB9, SGK1, SHC1,
SLC16A6, SLC2A10, SLC31A2, SLC38A2, SLC7A7, SLPI, SNAP25, SP100, SPARCL1, SPRR3, SSBP1, STMN2, STXBP2, SYT1, TAC1, TACSTD2, TAOK1, TCF7, TCN1, TFF1, THBS2, THSD7A, TLR4, TMEM140, TMEM255A,
TMEM45A, TMEM87A, TNFSF10, TPD52, TPPP3, TRIM22, TXNIP, UGP2, UQCRB, UQCRH, VAMP8, VSNL1, YPEL5, ZNF160, ZNF277, ZNF652, ZNF721

Down-regulated or lower (245):
AAMDC ABCA2 ABCC3 ABCC4 ACADVL ACO1 ACP6 ACSL5 ADAM28 ADAMDEC1 AFP AGAP1 AK1 AKAP7 AKR1C1 AKR1C2 AKR1C3 AKR7A2 ALG8 ANGPTL4 ANO10 ANPEP APMAP APPBP2 ARHGAP22
ARHGEF12 ARPP19 ATP13A3 ATP1A1 ATP7A AURKB AUTS2 BCL2 BIRC5 BTBD3 CA12 CA9 CAPN15 CCDC86 CCNF CD151 CD2 CDC25B CDC42BPB CDH4 CHEK2 CHI3L1 CHST2 CIT CIZ1
CNOT7 COL16A1 CPB1 CPSF1 CPT1A CXCL9 CYTH1 DACH1 DAPK1 DHFR DHRS11 DLC1 DLGAP4 DNAJA3 DNM1 DPP4 DVL1 EHD2 EIF4G3 ELN ELP1 EML3 EPHB2 FAAP100 FADS2
FEN1 FJX1 FOXM1 FSD1 GAB2 GBP1 GCLC GLG1 GLO1 GOLIM4 GPR183 GPR88 GPX3 GSTM3 HAS2 HERC1 HIVEP1 HP HS2ST1 HSDL2 IGSF3 IMPA2 INPP5A ITGAE KANK1
KANK2 KCTD14 KCTD5 KHSRP KIF1B KIF20A KIF5B LAPTM4B LGALS2 LIMA1 LMNA LMNB2 LPCAT1 LTBP3 MATN2 MED22 MEIS2 MELK MEX3D MFHAS1 MGAT4B MGLL MLC1 MLEC MLLT3
MMP1 MN1 MPRIP MRGBP MTRR NAP1L4 NAV2 NBAS NDRG1 NELFB NOTCH2 NPR3 NQO1 NSD2 NSMF NUP188 NXF3 OBSL1 OGFOD3 OSMR OTUD3 PACSIN2 PACSIN3 PAK1 PBX3
PCBP4 PCM1 PDGFC PDZD2 PFKFB3 PFKP PGC PGGHG PHACTR2 PHLDA2 PIN1 PLAT PLCB3 PLD3 PMM2 PRKCA PRKDC PRSS21 PRUNE1 PSD3 PTGS2 PTK2 PTK7 PTP4A2 PXDN
PYGB RAB40B RASA1 RBPMS REEP1 RERE RHOBTB2 RIC8A RPA1 RPS6KA2 RRAGA RRBP1 RXRA S100PBP SACS SEC16A SERPINE2 SERPINH1 SFTPA2 SFTPB SFTPC SIPA1L1 SIRT3 SLC12A7 SLC37A4
SLC3A1 SLIT2 SMARCA2 SMARCA4 SMTN SMYD3 SNX7 SOX9 SPINK1 SPINK2 SPRED2 SPRY1 SPRY2 SPRY4 SRD5A1 SSBP2 STK26 SUB1 SUN2 TBC1D16 TBCD TBL2 TENT4A THAP12 TIMP3
TMEM106C TMEM158 TMEM38B TNIK TNKS TNS3 TOP2A TRAF5 TRAPPC3 TRAPPC4 TRIO TSC22D1 TXLNA UAP1 USP20 WT1 XPO7 YLPM1 ZFP36L1 ZNF274

Set: IGF2BP3
